BRD-A17428743_BW 723C86 hydrochloride_PC3_24.0_h_10.0_um
Homo sapiens, Harmonizome dataset LINCS L1000 CMAP Signatures of Differentially Expressed Genes for Small Molecules

Set type: small molecule perturbation
Association: gene-small molecule associations by differential expression of gene following small molecule perturbation
Measurement: gene expression by L1000 assay

Increased expression (12):
SLC7A1, APOD, DUSP5, RGS2, 1060P11.3, SMAD3, INAVA, AIM2, KRT81, CXCL12, CD44, TSPYL5

Decreased expression (16):
KCTD12 SELENOW LIMA1 SERPINA1 CX3CR1 LCN2 RGCC IGFBP7 FCGBP STEAP1 CHN2 IGFBP2 SULF1 COL6A1 LIMCH1 COL1A2
